Organism: Homo sapiens
Source: Harmonizome dataset CM4AI KOLF21J CRISPRi Gene Perturbation Atlas
Set type: gene perturbation
Association: gene-gene perturbation associations by differential expression of gene A following perturbation of gene B
Measurement: gene expression by RNA-seq

Increased expression (276):
CLDN5, ALB, TNFRSF13B, FAM167A, CHRND, MS4A4E, TRH, NDST4, PCDHB9, OR2B6, UPB1, RIMBP2, UPK3B, GJA5, CFAP99, ACHE, IL12RB1, RLBP1, RGS9BP, FRMD7, SLC22A10, P2RY6, MS4A6E, HNF4A, SBK3,
CCNB3, CXorf65, GJB5, FAM181B, LOC105378220, RTP1, SLC22A7, GPAT2, GAD1, CYP4A22, OR6J1, ALDH8A1, DSPP, MEIG1, MYL5, C2orf78, GABRA6, ASPA, HCRTR2, C1orf146, C9orf152, KRT76, ATOH7, FIMP1, CAPS,
PTGS2, SP5, ISLR2, VSX2, CSNK2A2IP, PLAAT4, H2BC1, PHF24, HAO2, MCHR2, ST6GALNAC1, KRT86, KRT81, KRT80, TFF2, HR, AJM1, MPIG6B, SPMIP10, SPEGNB, THSD8, LRRC8C-DT, SYT15B, CIMAP1D, IHO1,
ATP5MGL, GARIN1A, SPDYE9, ELOA2, SRPK3, LY6H, MAGIX, GLIPR1L2, S100G, MYOC, SLC9A3, SLAMF6, SLC45A2, MYH15, C1orf162, ULBP1, CKM, DSG1, NR0B1, SBSN, OSTN, PRG4, ASIC3, SHC4, PABPC1L2A,
FGFBP1, BLNK, C6, RBM48, PLB1, UTS2, CYP2F1, GHRH, TNN, SCGB1A1, RAB40AL, IER5L, PLA1A, TBC1D28, ALOX5AP, LRRK2, MESP1, SMIM17, CMPK2, FCRL1, B4GALNT1, TMEM31, HIGD2B, MMP3, IDI2,
PPP1R14C, C22orf42, CD244, SUPT20HL1, OR56A3, KCNS2, ARR3, CRYBB3, AKR1B15, CXCR6, ITGBL1, NACA2, TFAP2A, PCDHGB2, TPSG1, DUSP26, DES, CPO, LCN1, GSDMA, NLRP6, WNT10B, TTC36, ADAM20, TAS2R46,
FKBP1C, CCDC70, IL33, IL18RAP, DRC1, C2CD2L, FCER1G, SLC36A2, PDK4, EIF4E1B, VWC2L, UPK1B, TEX38, TMPRSS13, GPRC6A, AKR7A3, FLRT3, HMGB4, SAAL1, OR11G2, LOXHD1, LHX2, RTN4RL1, NKX6-1, MMP12,
C1orf105, POU4F3, GPR150, PTTG1, CITED1, MYCBPAP, KCTD3, CARD6, NPRL3, NKD2, MEGF9, SLITRK5, SLC25A13, ATPAF2, METTL8, PCDHGA8, TMEM138, CHAF1B, CDC45, AMPD3, PPP1R8, MT1F, LMTK2, SYNDIG1, RER1,
APBB1IP, MIEF1, SLC38A4, BET1, QSOX1, MIX23, H2AC12, PRRT1, ARHGAP40, EFHB, SLC14A2, MYL11, SSTR2, IVD, SLC35A5, NIT1, SDC2, KIF25, SLC49A3, SFTPD, RASSF2, LMCD1, ENPEP, ZC3H7B, SGCG,
FMC1, TMEM214, BMAL1, PSME1, CCND2, PWP1, MCCC1, PAH, CFAP77, REEP4, HCFC1, ALDH1L2, INTS6, PANK1, SUPT16H, SCYL2, CCDC15, CHD1, ADRA2C, BRD3, MOK, MVB12B, SHISA2, COPG1, ADD1,
METTL17, WDR47, LAMA3, ZBED8, ACSM3, TP53RK, ZNF57, CNPY2, PCSK1N, ATP6V0A2, SOD3, SF3A3, ADH6, PABPC5, CNOT11, RPL37A, GAP43, CYLD, UQCC6, RPS28, ARHGEF7, SLC10A3, ZNG1F, SPRYD3, EXOC2,
ANGPTL1

Decreased expression (125):
WDR93, ZBTB47, IGSF23, C6orf118, ARRDC3, RAMAC, CHRNG, PIGZ, DGCR6, MEP1B, CD48, VSTM2L, FBLN7, C2orf80, CCDC38, PAQR6, KCNH3, CHRNB2, CYP3A43, ITIH2, ABTB1, PLA2G2A, MUCL3, GOLGA6L7, FNDC8,
CSF1R, PLCZ1, BCL2L15, LGSN, RBM24, CYP2C18, C2CD4B, SPATA9, PLEK2, SLC2A5, ZNF300, ZNF511, RNF139, EIF4B, MEX3B, PRR19, ADGRB1, PDZD7, BOLA2B, COL6A3, CSRNP1, ATOSB, RNF167, PGGT1B, FBXW10B,
CLDN15, DHX30, NCKAP5L, DENND6B, REEP1, IDNK, ENPP2, FUNDC2, WAC, GINS1, ZNF619, SMARCD3, TMEM200C, VASN, DGKZ, SPDYE12, CCDC150, HAP1, DDB1, SMAD6, MCOLN3, CD52, TMEM81, IFT70A, EXD1,
TTBK1, PPP2CA, GRID2, ARC, CEP250, MICAL2, PYGO2, GTF2E1, CMTM4, FAT2, FAM163A, CSRNP3, ZNF701, MREG, AGO2, PPP3R1, BORCS7, CA4, HSPB8, ZC3H12A, RNF227, ANKRD28, UBE2A, LDHB, EPHB2,
FDFT1, NUP153, CFAP90, CWF19L1, TACR3, LEFTY2, PARD6A, LGMN, THEM4, CHCHD7, JDP2, ZNF572, TRIM68, CRY2, C15orf40, CCNYL1, PDGFRB, EMC4, SPTBN1, ZSCAN10, BPTF, HIBCH, KLHL11, KCTD17, EXO1

Set: ARRDC2
arrestin domain containing 2.  (NCBI Entrez Gene Database, 27106)
